# LJP006 MCF10A 24H-lapatinib-10

Organism: Homo sapiens
Source: Enrichr library LINCS L1000 Chem Pert
Set type: genes differentially expressed after treatment with a drug or compound
Resource: https://clue.io/

Up-regulated or higher (164):
GLS, HOXB2, METRN, AKR1C2, UBE2H, NUPR1, ISG15, PDGFD, SLPI, LTBP1, WFDC2, BTG2, TSC22D3, ADIRF, C1R, MVP, CFB, MEIS1, MUC4, FTH1, ALDH3A2, CD47, MSLN, RGS1, CLIC5,
CRABP2, C1S, SOD2, SLC34A2, RBCK1, PYCARD, ST6GALNAC2, PGGHG, LAMP2, PLAAT4, ATP9A, SERPINB3, AHNAK2, HSPB8, BLVRB, KLK10, SLC7A7, MXRA5, SOX4, SQLE, TCEAL4, ANXA4, SPRR1B, RGCC, STEAP3,
RASGRP1, PRR15L, IRF9, LMBRD1, GSTK1, HPGD, DCN, SIK1, DDR1, SPINT1, TP53TG1, GPNMB, NEBL, GFOD1, OPTN, IL1B, S100A4, THBS3, AKR1C3, WDR45, TRIM16, RARRES1, ITGB2, GM2A, PROS1,
CTSD, ABHD4, ITGA4, ST6GAL1, S100A9, RABGAP1L, MTSS1, REEP1, PAM, SCGB1A1, ALCAM, YPEL5, DHCR24, P4HTM, CEACAM6, SYBU, SPATA20, CBLB, TMOD1, PDLIM1, PPL, RARRES2, SEL1L3, ELF3, FXYD3,
KRT4, TRIM29, GPC4, TMEM45A, TFAP2A, LBH, CAPN1, GSE1, S100A7, SERPINF1, S100A8, PTGES, SLC1A1, GCLC, KRT13, LXN, IFI6, EMP2, LYPD3, CEACAM5, LGALS3BP, LCN2, PDZK1IP1, CLU, SULF1,
ASS1, PPIC, ITGB4, PENK, HLA-E, PNRC1, ACKR3, S100A14, TRIM22, KRT6A, CYP4B1, HLA-DQA1, GAA, PSAP, KRT5, PI3, H2BC5, IFIT1, EFNA1, PGLS, HSPB1, H2BC12, CFD, GUSBP3, H2AC25,
SERPINB13, RND3, CD24, KRT19, KRT6B, CSTA, NOTCH3, STS, MUC1, C3, CLCA2, AKR1C1, MME, BCL6

Down-regulated or lower (148):
- YKT6 (YKT6 vesicular SNARE protein)
- LBR (lamin B receptor)
- CCND2 (cyclin D2)
- STMN1 (stathmin 1)
- CEACAM1 (CEA cell adhesion molecule 1)
- RRM2 (ribonucleotide reductase regulatory subunit M2)
- LOC388796
- DTL (denticleless E3 ubiquitin protein ligase adapter)
- RRM1 (ribonucleotide reductase catalytic subunit M1)
- PTMA (prothymosin alpha)
- CDC6 (cell division cycle 6)
- STX1A (syntaxin 1A)
- AURKB (aurora kinase B)
- NUSAP1 (nucleolar and spindle associated protein 1)
- SMC4 (structural maintenance of chromosomes 4)
- CENPA (centromere protein A)
- NEK2 (NIMA related kinase 2)
- NUP62 (nucleoporin 62)
- YWHAB (tyrosine 3-monooxygenase/tryptophan 5-monooxygenase activation protein beta)
- IGF2BP3 (insulin like growth factor 2 mRNA binding protein 3)
- SUV39H1 (SUV39H1 histone lysine methyltransferase)
- PLK1 (polo like kinase 1)
- DUSP6 (dual specificity phosphatase 6)
- NR2F1 (nuclear receptor subfamily 2 group F member 1)
- MYBL2 (MYB proto-oncogene like 2)
- PRC1 (protein regulator of cytokinesis 1)
- ETV1 (ETS variant transcription factor 1)
- HACD3 (3-hydroxyacyl-CoA dehydratase 3)
- KIF4A (kinesin family member 4A)
- UBE2C (ubiquitin conjugating enzyme E2 C)
- UBE2S (ubiquitin conjugating enzyme E2 S)
- TTK (TTK protein kinase)
- CDC20 (cell division cycle 20)
- NFIB (nuclear factor I B)
- DLK1 (delta like non-canonical Notch ligand 1)
- CENPU (centromere protein U)
- SPAG5 (sperm associated antigen 5)
- ECT2 (epithelial cell transforming 2)
- PSAT1 (phosphoserine aminotransferase 1)
- ASPM (assembly factor for spindle microtubules)
- AK4 (adenylate kinase 4)
- ITGA6 (integrin subunit alpha 6)
- SERPINE2 (serpin family E member 2)
- ANP32B (acidic nuclear phosphoprotein 32 family member B)
- KIF14 (kinesin family member 14)
- BIRC5 (baculoviral IAP repeat containing 5)
- DBF4 (DBF4-CDC7 kinase regulatory subunit)
- MAPKAPK3 (MAPK activated protein kinase 3)
- PSRC1 (proline and serine rich coiled-coil 1)
- NCAPH (non-SMC condensin I complex subunit H)
- PARP2 (poly(ADP-ribose) polymerase 2)
- MKI67 (marker of proliferation Ki-67)
- ASF1B (anti-silencing function 1B histone chaperone)
- PCNA (proliferating cell nuclear antigen)
- CDC25A (cell division cycle 25A)
- GAL (galanin and GMAP prepropeptide)
- GINS1 (GINS complex subunit 1)
- FEN1 (flap structure-specific endonuclease 1)
- GREB1 (growth regulating estrogen receptor binding 1)
- RAD51AP1 (RAD51 associated protein 1)
- TMEM97 (transmembrane protein 97)
- HJURP (Holliday junction recognition protein)
- TRIP13 (thyroid hormone receptor interactor 13)
- MIS18A (MIS18 kinetochore protein A)
- CCNA2 (cyclin A2)
- CHN1 (chimerin 1)
- CDCA3 (cell division cycle associated 3)
- FOSL1 (FOS like 1, AP-1 transcription factor subunit)
- CACYBP (calcyclin binding protein)
- KIF15 (kinesin family member 15)
- PHGDH (phosphoglycerate dehydrogenase)
- ACTN1 (actinin alpha 1)
- PTTG1 (PTTG1 regulator of sister chromatid separation, securin)
- CCNF (cyclin F)
- CDK1 (cyclin dependent kinase 1)
- FCN1 (ficolin 1)
- ANP32E (acidic nuclear phosphoprotein 32 family member E)
- ZWINT (ZW10 interacting kinetochore protein)
- DONSON (DNA replication fork stabilization factor DONSON)
- MAP4K4 (mitogen-activated protein kinase kinase kinase kinase 4)
- CSE1L (chromosome segregation 1 like)
- CEP55 (centrosomal protein 55)
- TOP2A (DNA topoisomerase II alpha)
- EPCAM (epithelial cell adhesion molecule)
- TMPO (thymopoietin)
- DLGAP5 (DLG associated protein 5)
- HBEGF (heparin binding EGF like growth factor)
- SKA1 (spindle and kinetochore associated complex subunit 1)
- STEAP1 (STEAP family member 1)
- ARPC5L (actin related protein 2/3 complex subunit 5 like)
- KIF18B (kinesin family member 18B)
- CD320 (CD320 molecule)
- CCNB2 (cyclin B2)
- COL4A2 (collagen type IV alpha 2 chain)
- IGFBP4 (insulin like growth factor binding protein 4)
- PHLDA1 (pleckstrin homology like domain family A member 1)
- CKS1B (CDC28 protein kinase regulatory subunit 1B)
- AURKA (aurora kinase A)
- CENPE (centromere protein E)
- NCAPG (non-SMC condensin I complex subunit G)
- ELOVL2 (ELOVL fatty acid elongase 2)
- NDC80 (NDC80 kinetochore complex component)
- IGFBP1 (insulin like growth factor binding protein 1)
- KIF11 (kinesin family member 11)
- CENPN (centromere protein N)
- RFC3 (replication factor C subunit 3)
- NT5E (5'-nucleotidase ecto)
- TCOF1 (treacle ribosome biogenesis factor 1)
- TESC (tescalcin)
- KIF20A (kinesin family member 20A)
- SFRP1 (secreted frizzled related protein 1)
- GTSE1 (G2 and S-phase expressed 1)
- TYMS (thymidylate synthetase)
- DDAH1 (dimethylarginine dimethylaminohydrolase 1)
- PHLDA2 (pleckstrin homology like domain family A member 2)
- BUB1 (BUB1 mitotic checkpoint serine/threonine kinase)
- SPC25 (SPC25 component of NDC80 kinetochore complex)
- ESPL1 (extra spindle pole bodies like 1, separase)
- CDCA8 (cell division cycle associated 8)
- TPX2 (TPX2 microtubule nucleation factor)
- VIM (vimentin)
- NAV3 (neuron navigator 3)
- SPP1 (secreted phosphoprotein 1)
- PSPH (phosphoserine phosphatase)
- HMGB2 (high mobility group box 2)
- HHEX (hematopoietically expressed homeobox)
- TFF3 (trefoil factor 3)
- TMEM158 (transmembrane protein 158)
- CENPF (centromere protein F)
- GOLM1 (golgi membrane protein 1)
- IER3 (immediate early response 3)
- PBK (PDZ binding kinase)
- MELK (maternal embryonic leucine zipper kinase)
- ECI2 (enoyl-CoA delta isomerase 2)
- POLE2 (DNA polymerase epsilon 2, accessory subunit)
- MCM7 (minichromosome maintenance complex component 7)
- FOXM1 (forkhead box M1)
- TACC3 (transforming acidic coiled-coil containing protein 3)
- SHCBP1 (SHC binding and spindle associated 1)
- KIF23 (kinesin family member 23)
- MCM2 (minichromosome maintenance complex component 2)
- MCM10 (minichromosome maintenance 10 replication initiation factor)
- RACGAP1 (Rac GTPase activating protein 1)
- LIG1 (DNA ligase 1)
- SCGB2A2 (secretoglobin family 2A member 2)
- ANPEP (alanyl aminopeptidase, membrane)
- DUSP4 (dual specificity phosphatase 4)
- HMGA2 (high mobility group AT-hook 2)
